# CPC006 NCIH2073 6H-BRD-K64642496-40.0

Organism: Homo sapiens
Source: Enrichr library LINCS L1000 Chem Pert
Set type: genes differentially expressed after treatment with a drug or compound
Resource: https://clue.io/

Up-regulated or higher (101):
C11orf71, NR2F6, TAF1D, MVB12B, GAPDH, BMP3, NPR1, CAP2, SNCA, ITSN2, JUN, CARD10, KLK13, CCDC30, SOS2, FAM234B, ITGA4, BAX, KLF3-AS1, RBM15B, KRT31, HTR3A, RARB, HSD17B11, PNLIPRP2,
IL6ST, IDH1, ALDH7A1, ALG8, NPM1, NPBWR2, ERLIN1, DRD2, ANAPC5, DNAH9, PRCP, TIMM9, CDH3, PRY, GFRA3, UBQLN2, APOE, NCR3, PTGDR, USP22, PYCR3, C2CD5, MTMR7, DCAF10, NEU2,
LMX1B, CYP2A7, GMFB, EPN2, APOOL, CEP76, EPS8, ITGB3, ADH5, PPIA, ASRGL1, PKP3, TRAM2, XK, PPFIBP2, FOXRED2, GRID2, MNAT1, MAP2K2, KAT7, NHLRC2, ITGBL1, PTPN22, PRPF18, CPA4,
NPRL3, CEP85, ADCY2, DICER1, DLEC1, NPM3, KHDRBS3, CTBP2, PMP22, ITGA2B, FTSJ1, ST3GAL6, BTF3P11, DYNC2LI1, CDHR1, PMPCA, ALG12, DECR2, FBXL12, NRF1, PSMD10, ANK2, OGT, CLCNKB, CBLL1,
ABCA3

Down-regulated or lower (64):
- PAPPA2 (pappalysin 2)
- SOX11 (SRY-box transcription factor 11)
- DNAI2 (dynein axonemal intermediate chain 2)
- FAM163A (family with sequence similarity 163 member A)
- ANKRA2 (ankyrin repeat family A member 2)
- PPP1R12B (protein phosphatase 1 regulatory subunit 12B)
- EHD1 (EH domain containing 1)
- MYBL2 (MYB proto-oncogene like 2)
- RECK (reversion inducing cysteine rich protein with kazal motifs)
- AGXT (alanine--glyoxylate aminotransferase)
- DHRS2 (dehydrogenase/reductase 2)
- HLTF (helicase like transcription factor)
- ARID5B (AT-rich interaction domain 5B)
- BICD2 (BICD cargo adaptor 2)
- PUM2 (pumilio RNA binding family member 2)
- CD86 (CD86 molecule)
- CNPPD1 (cyclin Pas1/PHO80 domain containing 1)
- NR0B1 (nuclear receptor subfamily 0 group B member 1)
- GNG11 (G protein subunit gamma 11)
- PSMC6 (proteasome 26S subunit, ATPase 6)
- SLC35F2 (solute carrier family 35 member F2)
- STAMBP (STAM binding protein)
- ACSBG1 (acyl-CoA synthetase bubblegum family member 1)
- DPYSL3 (dihydropyrimidinase like 3)
- EHMT1 (euchromatic histone lysine methyltransferase 1)
- ZSCAN2 (zinc finger and SCAN domain containing 2)
- ATP5MJ (ATP synthase membrane subunit j)
- TGFBR2 (transforming growth factor beta receptor 2)
- NR0B2 (nuclear receptor subfamily 0 group B member 2)
- ZSCAN18 (zinc finger and SCAN domain containing 18)
- CUL4B (cullin 4B)
- DAXX (death domain associated protein)
- PWP1 (PWP1 homolog, endonuclein)
- ITCH (itchy E3 ubiquitin protein ligase)
- BNC2 (basonuclin zinc finger protein 2)
- HHEX (hematopoietically expressed homeobox)
- ASXL2 (ASXL transcriptional regulator 2)
- DOCK6 (dedicator of cytokinesis 6)
- BGN (biglycan)
- WASHC3 (WASH complex subunit 3)
- DPYD (dihydropyrimidine dehydrogenase)
- GNAS (GNAS complex locus)
- CA12 (carbonic anhydrase 12)
- CORO1A (coronin 1A)
- CAPZB (capping actin protein of muscle Z-line subunit beta)
- CD8A (CD8 subunit alpha)
- HSD17B12 (hydroxysteroid 17-beta dehydrogenase 12)
- FASN (fatty acid synthase)
- COPZ2 (coat protein complex I subunit zeta 2)
- GOLGB1 (golgin B1)
- EIF4A1 (eukaryotic translation initiation factor 4A1)
- AZGP1P1 (AZGP1 pseudogene 1)
- CYP2C9 (cytochrome P450 family 2 subfamily C member 9)
- DNASE1L1 (deoxyribonuclease 1 like 1)
- PLXNA1 (plexin A1)
- CDC25B (cell division cycle 25B)
- CAPN6 (calpain 6)
- ESRRA (estrogen related receptor alpha)
- NQO2 (N-ribosyldihydronicotinamide:quinone dehydrogenase 2)
- COL8A1 (collagen type VIII alpha 1 chain)
- ATP6V1D (ATPase H+ transporting V1 subunit D)
- NOLC1 (nucleolar and coiled-body phosphoprotein 1)
- PIK3R3 (phosphoinositide-3-kinase regulatory subunit 3)
- ADAM17 (ADAM metallopeptidase domain 17)
